ASPM
Homo sapiens, Harmonizome dataset LINCS L1000 CMAP CRISPR Knockout Consensus Signatures

asp (abnormal spindle) homolog, microcephaly associated (Drosophila). This gene is the human ortholog of the Drosophila melanogaster 'abnormal spindle' gene (asp), which is essential for normal mitotic spindle function in embryonic neuroblasts. Studies in mouse also suggest a role of this gene in mitotic spindle regulation, with a preferential role in regulating neurogenesis. Mutations in this gene are associated with microcephaly primary type 5. Multiple transcript variants encoding different isoforms have been found for this gene.[provided by RefSeq, May 2011] (NCBI Entrez Gene Database, 259266)

Link: https://ncbi.nlm.nih.gov/gene/259266
Set type: gene perturbation
Association: gene-gene associations by differential expression of gene A following perturbation of gene B
Measurement: gene expression by L1000 assay

Increased expression (250):
CXCL13, JCHAIN, IFI27, NFATC3, GPM6B, BMP4, ADH1B, AKR1B10, IFI44L, CLU, SPARCL1, XIC, ABCA8, HERPUD1, CCL19, CAV1, TUBB2A, CASP7, SFRP1, SLC26A3, DKK1, CPA3, TENT5A, FKBP11, FABP4,
NFIB, IFI6, SFN, KRT1, S100A7, HOPX, GNA11, DNAJA3, IRS2, ISG15, CSF2RB, MGP, DSG1, CALML5, BPHL, CCL21, NPIPB3, CTSC, ACTG2, SORBS1, CXCL14, BIRC3, SPRED2, CDC20, PTPRZ1,
C1S, SYNM, ADH1C, PTCH1, NES, HSP90AA1, SPINK2, IRF8, SLC5A6, HMGCS1, TMEM255A, BCHE, TCIM, LAPTM4B, MFAP4, MX1, FBXO11, KANK2, LGALS3BP, ACKR1, FGFR1, KRT2, A2M, AOC3, WWTR1,
TMEM100, XPO7, CNN3, PLA2G2A, CD36, LRRFIP1, SYBU, C7, CCND1, FAM30A, MS4A1, SERPINB9, CHP2, LPP, GSTA4, BTK, NVL, ZBTB20, PLP1, OAS1, MYBPC1, APOD, NR2F2, FUS, RNF167,
DPT, LORICRIN, POU2AF1, DHRS11, PON2, FABP5, TSPAN13, KLF6, TOX3, ADGRG2, SLC39A14, CXCR4, KLF5, MIA, PLK1, HAL, OPN3, P2RY14, MSX1, RSAD2, S100B, PLN, BTN3A2, DSC1, BST2,
BANK1, TMEM45A, RPL10, FOXO1, MATN2, GEM, COL4A5, HELLS, MAF, STOM, COL4A6, IL13RA2, SMTN, FSTL1, TOM1L1, CYTL1, VCL, SLC12A2, SCAF4, HHEX, SP110, ABCG1, C1R, MYBL1, C3,
CHRDL1, CFH, VWF, CSTA, SPIB, SPINK1, OGN, OAT, ITGA7, HMBOX1, MYLK, NID1, CBR3, MARCHF3, SAMD4A, MTUS1, GZMA, CAV2, CYP3A4, PALMD, RHOH, CD79A, PBX3, FERMT2, FABP1,
DES, MEOX2, TBX3, PCK1, TSPAN8, IFIT1, ZNF160, FMO5, RGS1, DDX60, MPHOSPH8, CCL8, LY6D, SLC26A2, EGR2, MCAM, ARHGEF6, ALDH1A3, ERAP2, RBM26, CEACAM6, CYP26B1, IGFBP3, DNAJC12, PHB1,
IGLL1, CYP1A1, GAS1, LCP1, CEACAM5, PLVAP, SHCBP1, NEAT1, TDO2, AHCYL2, MYO1B, RAB9A, MT1X, CA2, CD93, SULT2A1, TRIM14, CSRP2, MCL1, GAL, AGTR1, LAMA4, POLR3G, SGCE, HSD17B2,
FN1, PALLD, SERPINB3, COL14A1, AADAC, HSPB8, REG3A, NEK9, MS4A12, ADAMDEC1, HERC5, TMX4, ASPH, CH25H, COCH, ALDH5A1, RUFY2, C8orf33, COL15A1, CDO1, CTSW, CYP2C8, SI, GGH, LAMP3

Decreased expression (250):
EMX2, KRT19, SCGB2A1, ESR1, FOLR1, RGS10, MAL, EVI2A, UCP2, CD9, S100A4, ASRGL1, BTF3P11, MYB, TPD52L1, LCN2, CEMIP, RPS4Y1, BHLHE41, SH3TC1, TXNDC9, MSLN, CTSZ, PKM, TACSTD2,
FXYD5, WFDC2, COL11A1, DOK5, CLDN10, NRGN, OXTR, ADD3, AK5, TFF1, SLC2A3, KRT7, DEPTOR, SPINT2, KRAS, PTK2B, ADAP1, CLDN3, THBS2, KCNJ15, PELI1, IGFBP2, FRMD4B, S100A8, TPM4,
SYNDIG1, MYRF, WWC1, HPN, CDH6, PRKCI, CAPG, TGFB1, S100A11, CYBA, TSPYL5, SGK1, TMEM243, ANPEP, HS2ST1, CCNA1, RGCC, MYO6, HEBP2, GALNT3, KRT15, MUC16, IPO13, FPR1, NPAS2,
COL1A2, GCA, HBB, ELF3, NPR3, HOXD1, CD200, EMP1, S100A6, SOX17, CIAO3, TMEM126B, IL27RA, CAMP, CA12, NQO1, CHIC2, HIP1, KLK6, SYNE3, CHST1, ANXA11, ERBB4, KIF1A, IFITM3,
PLEKHM1, STC2, RTN2, TGFA, DRAM1, CRISP3, VOPP1, HK1, S100A12, PALM, PLLP, COL6A3, BASP1, PFKL, CRIP1, CASP10, MAPT, TCN1, KLK10, BEX4, AMH, LSR, PLPPR4, SERPINA1, SPINT1,
SHMT2, DHRS2, MUC1, PLAAT1, NPTX2, FAM171A1, CAPN1, CLDN7, PCLO, THBS1, NTM, MZT2A, WTAP, DGKZ, NREP, NRXN2, PFDN5, MPC2, KRT13, SLCO4A1, PITPNC1, ZNF467, LYN, COL9A2, AKR1C3,
RAPGEF3, PF4, SSBP3, MAP7, MCF2L, PEA15, ACAT2, ATP2B1, MFAP3L, SYNJ2, COMP, ARHGAP26, ARHGEF3, FLOT1, EPB41L1, HIGD2A, RAB8A, INHBA, LOXL1, PPP1R26, ABCC4, PCSK1N, ARHGEF28, B3GNT2, CDCP1,
GSTM3, ARHGAP5, METRN, VTCN1, SLC12A8, FARP1, SMAD7, TRIM13, HOXC10, RTN3, RPS6KA2, P3H2, IL1B, TSPO, OPCML, EHD2, TRAPPC6A, POLR2I, RAP1GAP2, LPAR6, BIK, TSPAN14, NT5E, HTRA1, BBOX1,
UGT2B28, ATP13A3, RIPK4, FUT8, CACNA2D2, EFHC2, EFNB3, MPRIP, LRP2, CLIC3, RBM7, GOLT1B, NMU, SPRR3, ZBED2, ABCC1, OSBPL3, TNNT1, DACH1, SH3YL1, CDC42EP3, CX3CR1, MCUB, KLK11, PSMB3,
ALOX5, SUSD4, SPON1, ARF3, LOX, PCP4, KLHL2, CLDN4, SUMO3, HMGCR, ARL4C, HDDC2, SOX13, DNALI1, ENC1, EDN1, RIMBP2, MLF1, CBS, FABP6, SCD, BRINP1, ZNF395, PRPF4, ARPC3
